# PTK2 knockdown 96h A375

Organism: Homo sapiens
Source: Enrichr library L1000 Kinase and GPCR Perturbations
Set type: genes differentially expressed after knockdown, knockout, mutation or overexpression of the named gene
Resource: https://clue.io/

Up-regulated or higher (300):
AAMDC, ABCC9, ABCD1, ADAMTS20, ADARB2, ALX3, AMPD3, AQR, ARFGEF2, ARHGEF38, ARIH1, ARL4D, ATXN3, ATXN8OS, BBS10, BBS9, BCL9, BCO1, BICRAL, BLZF1, BMP8B, BRAP, BRD4, BTRC, C10orf95,
C14ORF56, CACNA1E, CACNB2, CACNG5, CCR7, CCT8L2, CDADC1, CDH15, CDK20, CEP41, CFAP44, CFAP46, CHRNA4, CHRND, CLBA1, CNGB1, CNNM2, CPLANE2, CSF2, CSNK1D, CUL7, CYSLTR2, DCAF13, DCAF4, DCAF8,
DDX27, DENND6B, DIAPH2-AS1, DLGAP4, DLX4, DNAJC4, DOP1A, DVL2, DYRK1B, EDA, EDN2, EIF4A2, ELL2, FBXW10B, FBXW4P1, FGF8, FICD, FLJ13224, FLJ42627, FMO6P, FN3K, FSCN2, G6PC2, GARNL3, GCK,
GFOD1, GJA3, GNAO1, GOLGA1, GOLGA8A, GOLGB1, GOLPH3L, GON4L, GPC1, GPR37L1, GPR75, GRM6, GTPBP1, GUCA2B, H1-1, H3C12, H4C7, HPS1, HTR7, HTR7P1, IDS, IDUA, IFNA2, IFT38, IGHA1,
IL12B, IL1A, INSL5, INTS3, IQCH, IQSEC3, ITGB4, JHY, KCND3, KCNE1, KCNE2, KCNJ10, KCNJ9, KCNK15, KCTD13, KLHL20, KRT12, KRT84, KRTAP1-1, L3MBTL1, LCOR, LIMS3, LINC01587, LOC100093698, LOC100272228,
LOC100287483, LOC729164, LOC92249, LRRC3, LYRM9, LZTS1, MAGEA8, MAML3, MAMLD1, MAP1A, MAPK11, MAST2, MAU2, MC2R, MED12, MFAP3L, MMP24, MPL, MRPL41, MSI1, MTM1, MTRF1L, MYF5, MYH14, NAG18,
NAGLU, NEK1, NIPAL3, NIPSNAP3B, NKX2-5, NLGN3, NLGN4Y, NOP14-AS1, NPY4R, NPY6RP, NR5A1, NTRK1, NXPH3, NYX, OBP2A, ODR4, OLIG2, OMP, OR10H1, OSBP, OSBP2, OSBPL2, OSBPL7, P2RX3, PACC1,
PCDH11Y, PCDHA10, PCDHA2, PCMTD2, PCNX2, PDE4C, PDE4DIP, PDGFRB, PEX16, PGPEP1, PHF20L1, PLXNB3, PNMA3, PODNL1, POU4F2, PPAN, PPBPP2, PPIEL, PPP1R3D, PPP2R2B, PRDM11, PRDM5, PRLH, PRX, PSG11,
PTPN1, PYHIN1, QPCTL, QTMAN, RAB3GAP2, RAB40A, RAP2B, RBM8A, REL, RGS6, RHPN1-AS1, RPL10, RPL37, RPL37A, RPL6, RRAGB, RSF1, SCAMP1, SCAND2P, SCN11A, SCN2B, SH3PXD2A, SHANK1, SHANK2, SHBG,
SIRT5, SLC12A4, SLC23A2, SLC24A1, SLC35E1, SLC4A10, SLC66A3, SND1-IT1, SNRNP200, SPAG8, SPICE1, SRD5A2, SRPK3, SSTR1, STAB2, STAM2, STIM1, SUPT5H, SYF2, TAOK3, TAS2R13, TAS2R14, TAS2R3, TBX1, TBX4,
TCF7, TCP11L1, TECTA, TEX28, TIAM2, TMEM143, TMPRSS5, TNFRSF4, TNPO2, TOB2, TOP3B, TP53I11, TRAF6, TRBV10-2, TRD, TRGV5, TRIM45, TRPM8, TSPYL2, TTC21B, TTLL5, TUT1, VENTXP1, VGF, VPS13C,
VPS50, WDTC1, WFDC8, WNK1, WNT11, WNT6, WRN, WRNIP1, XIAP, ZC4H2, ZNF132, ZNF140, ZNF221, ZNF222, ZNF224, ZNF235, ZNF335, ZNF345, ZNF44, ZNF440, ZNF460, ZNF614, ZNF692, ZNF695, ZNF75D

Down-regulated or lower (300):
ABCB8, ABI2, ACTG1, ADAM18, ADGRE3, ADISSP, AGFG1, AGPS, ANP32B, ANXA2, ARF6, ARHGAP28, ARK2N, ARMC7, ARMC8, ARPC4, ARR3, ASF1B, ATAD3A, ATP6V0A2, AUNIP, BCAT2, BIRC5, BRCA1, BRD8,
BUB1, C14orf93, C16orf95, C1QBP, CACTIN, CAMK4, CBX5, CCHCR1, CCNA2, CDC25A, CDC25C, CDC42EP2, CDC6, CDCA3, CDK1, CDK10, CDKL5, CDKN2B, CDKN2D, CENPA, CENPI, CENPM, CENPO, CHAF1A, CHAF1B,
CHRD, CLCN1, CLDN11, CLTA, CNOT1, CNOT8, CNTLN, CR1, CREBBP, CUL3, CWF19L1, CXCR1, CYLC1, CYP2A7P1, DAZAP1, DCAF15, DDX28, DEF8, DEPDC1, DGKE, DHFR, DHODH, DHX30, DHX38, DLL3,
DMAC2, DNA2, DNAJB12, DNAJC11, DNM1, DNPEP, DPH5, DR1, DSCC1, DTYMK, DUS2, EIPR1, ELP6, EMC1, EMC8, EMC9, ENTPD2, ERCC6L, ERCC8, EXO1, EXOSC7, FANCA, FBL, FGF17, FGF23,
FLT4, FPR2, GEMIN2, GINS3, GLRX3, GNAT1, GNL3LP1, GPR137, GRTP1, GTF2A2, GTSE1, H4C4, HFE, HGC6.3, HJURP, HOXD12, IL3, INCENP, ING1, IRF3, JPT2, KALRN, KANK1, KAT8, KCNK7,
KIAA0586, KIF15, KIF18B, KIF22, KLF8, KRT37, KRTAP1-3, KSR1, LARS2, LDHB, LHX5, LILRA6, LINC00474, LLPH, LOC100507284, LOC441601, LOC646934, LSM3, LYZL6, MAGEC2, MAP2K2, MAP3K14, MBD3, MCM10, MECR,
METTL4, MLLT10, MPP2, MRPL9, MRPS34, MRPS7, MT1X, MT2A, MTMR12, MTPAP, MVD, MXD3, MYCNOS, MYO19, MYO3A, NACA2, NASP, NCAPG, NCAPH, NCLN, NDC1, NECTIN1, NEDD8, NEIL3, NEK2,
NEUROD4, NF2, NHEJ1, NKX6-1, NOL12, NPHS1, NR2F6, NRF1, NSD2, NTHL1, NUDT21, NUDT6, NUP188, NUP205, NUP88, OAZ3, OGG1, OPRM1, OR7C1, OR7E24, OTUD7B, PAFAH1B2, PCSK6, PDS5B, PFDN1,
PFN1, PHTF2, PIGQ, PIK3CB, PIWIL1, PKMYT1, PLA2G3, PLK4, POLD1, POLQ, PPP2CA, PPP2R5A, PRKAA2, PRKCA, PRPF31, PTGDR, PTPRJ, PTTG3P, PVT1, PYGO1, RAB3D, RABL6, RAD51, RALB, RBBP9,
RBMS2, RBMX, RDH8, RFC3, RFXAP, RNF126P1, ROR2, RPAP1, RPL27, RPL32, RPL41, RPS12, RPS18, RPS24, RPS27, RPSA, RRH, RYK, SACK1E, SAP30, SCLY, SEMA4G, SFXN1, SH3BP1, SHMT1,
SIGLEC7, SLC25A40, SLC35D2, SLC38A12, SLC9D1, SMARCD1, SMCHD1, SMO, SMPD3, SMYD5, SPAM1, SPC25, SPHK2, SPTLC1, STX3, TAAR3P, TAF5, TAS2R4, TBL1Y, TBX6, TCF3, TEX13A, TFDP1, TIMELESS, TLR8,
TOMM22, TOP3A, TRAV8-3, TRIM46, TRIO, TROAP, TRPC1, TSPAN4, TTK, TYRO3, U2AF2, UCP3, USP49, USP5, VAC14, VIM, WDR74, ZBTB14, ZBTB32, ZCCHC4, ZFP37, ZMYM4, ZNF197, ZNF41, ZNF484
